Organism: Homo sapiens
Source: Enrichr library LINCS L1000 Chem Pert
Set type: genes differentially expressed after treatment with a drug or compound
Resource: https://clue.io/

Up-regulated or higher (18):
PTK2B, UBR7, SMC1A, ITGB4, HSPH1, VAV3, PRAF2, DBP, CAPRIN1, CYP1A2, PRX, MELK, GABBR2, DAPK1, C2orf68, AOX1, TJAP1, LAMP2

Down-regulated or lower (21):
AKAP9 ANK2 APMAP APOE APOOL AQP1 ASAP2 ATF1 AURKA CA5BP1 CACNB1 CDC14B CHD8 COPE ENPP1 HAX1 HLA-DRA HNRNPH3 IGFBP1 PHKB TMEM230

Gene list: CPC001 PC3 6H-wr 216174-10.0
